# MAP3K4 knockdown 96h HA1E

Organism: Homo sapiens
Source: Enrichr library L1000 Kinase and GPCR Perturbations
Set type: genes differentially expressed after knockdown, knockout, mutation or overexpression of the named gene
Resource: https://clue.io/

Up-regulated or higher (300):
PDX1, PURG, F11, ST8SIA2, ZNF132, BTG4, XYLB, TREH, CNR2, S1PR5, GRIP1, PCDHGA11, ZNF771, PLLP, PNLIPRP2, ETV2, PAK6, C19orf73, CMKLR2, LRFN3, ZP2, NRL, TAS2R9, PLCH1, RGS12,
PCDHA6, PLA2G2E, BMPR2, TNP2, FSTL4, APOE, AGTR2, ADAM3A, MAPK4, IFNA8, LILRP2, LGALS13, NOX3, NEUROG3, PLA2R1, TEF, PSG9, PPY2P, TRPM3, NPPC, DELEC1, FBXW10B, CRYGA, MYO10, CRYBG2,
H4C7, MROH9, XCR1, PPARA, SMIM2, NDUFAF5, HOXB8, DRICH1, PTH, ZBTB17, NRDE2, PSG1, MAP3K13, SHANK1, TPI1, CHRNA4, SLC34A1, PRO2012, NR2F6, HCG4B, TECTA, LOC100130354, KNL1, FRMPD1, ZBTB14,
NTN3, FOXL1, IMPG1, RECK, RXFP3, GRIA1, DIAPH3, COQ8B, PVT1, CDH20, RHBDL1, POU3F4, NENF, OMP, C5AR2, RREB1, PRPF31, CPSF4, FBXO4, CDADC1, CPLANE2, LOC100507164, NPBWR2, HS3ST3B1, MAL,
CTAGE1, KCNE1, KCNC1, PGK2, EDA, WSCD2, TACR3, TRMT9B, VIM, SLC4A5, MED25, DOCK6, DNAH6, FAM13C, LINC01558, JAK3, JUN, LBX1, VAV2, AVPR1A, MMP27, RRN3P1, HCRTR1, TAAR2, H2BC13,
TLL1, GRIA4, B3GALT5, HPS1, SLC5A12, INVS, PCDH11X, GPX5, PAFAH2, HOXD12, LOC100131825, MIP, PRDM9, GSC2, RAVER2, ABL2, AP4E1, PCDHA3, CASS4, ZNF471, CCDC40, GPR135, ACOXL, CDK5R1, CDK2,
ERC1, GHSR, IRS4, NAT8B, AKR1C2, CEP162, RGS6, MUSK, CFAP43, TRPM1, IL12RB1, GRTP1, AKIRIN2-AS1, KIAA1549L, KLHL22, VHL, SMG7-AS1, CHRNB4, SOX30, APC2, TAS2R13, SIKE1, TAS2R8, AVPR2, ARSB,
GALR2, RAD21L1, HS6ST1, ZXDB, PRLH, GRIK3, GP6, ADRA1A, TAPT1, FRMD4B, CACNA1G, PADI4, SYNGR1, CCDC33, THRA, ZNF460, KIR3DS1, TAB1, CFAP46, MLNR, AMOT, TMEM151B, TSSK2, KLHL36, GARNL3,
FOXC2, EVI5, IL17A, CADPS, MTMR8, TRPC5, N4BP2L2-IT2, HRH4, FOXB1, CHRNB3, TRMU, MAU2, GTF3C5, TBR1, ZPR1P1, BRSK2, TAAR5, CDKL5, ZNF549, SCRT1, GNRH1, SLC7A4, SRP14, KIF25-AS1, KATNBL1,
ULBP1, EPB41, GPR68, OR7E19P, CAPN11, GIPR, ADRB1, DUX4L8, TBL1Y, ADCY10, ZNF362, ZNF821, IFNA16, KIAA0087, FCAR, PCDHA2, LINC00588, GCM2, SPACA1, NPHP1, DNAI2, TBX2, CNGB1, ZNF609, HNF4A,
SIRPA, PPP6R2, TP73, TRMT44, MC3R, PKD2L2, TLL2, USP22, ZNF79, MYH13, HRH3, LOC284244, LRIT1, DISC1, SMAD5-AS1, FGF22, FLJ13224, PKDREJ, EMX1, PDGFB, ATXN3L, KCNH6, PCDHB17P, SLC25A30, TRPV5,
SPATA31F2P, SOS2, DRD3, ANKRD36BP2, GUCY2F, IL9R, SEC14L3, AVPR1B, MGAT5, ATXN7L1, TCL6, NCR1, LOC257152, RLBP1, MYO7B, LOC1720, FRAS1, MDM2, CTAGE11P, SOX14, MSH4, CLDN14, F10, IDUA, SLC2A4

Down-regulated or lower (300):
KPNA1, TTK, MED6, ARVCF, SLC66A3, SGF29, FRG1, PSMD1, MUL1, BLMH, ADAMTS7, PPIEL, PGAP3, GLMN, TAGLN, EXD2, METTL5, AARSD1, POLR2D, PEX3, QPCTL, SH3TC2, CHPF, SIRT5, EMC1,
AVL9, NUP160, CBX8, CZIB, EYA3, PSMA5, TXNDC15, COL1A1, NUP88, PALB2, CEP97, PHF24, POLQ, SMC4, TAX1BP1, ANAPC1, LSM2, ELAC1, RPL41, AGA, SLC35H1, PDS5B, POM121, BAZ2A, BIRC5,
ABRAXAS2, TPSD1, HJURP, GID8, DCAF15, DNAH2, H4C2, KCNQ1DN, AKAP5, TROAP, URB1, UCN, CA5B, ZNF174, PRKY, TPRKB, TEDAR, PIGC, PSMA6, CIAO1, GGCT, RPS18, SNRNP200, MBTPS2, POU6F1,
GDF2, ZNF764, POGLUT1, MIR600HG, CDC20, DCLRE1A, CRYBB3, FOXP3, EIF5B, HOXA2, ZNF783, KIF22, PHAF1, SERINC3, RORC, PLK4, GEMIN6, CDCA4, BUB1, RPN1, PGRMC1, GLUD2, ATF6, PBK, SENP5,
MBD5, EFR3B, LNPEP, PEX13, CCNA2, RTEL1, YIPF6, MED7, GOLT1B, CYLD, CAMKMT, STEEP1, AZGP1P1, MBNL1, ACADS, ZBTB39, ADAM20, KLHL7, PKD2L1, COQ3, CUL2, SLC39A9, ALMS1, LOC79999, PRORP,
HUWE1, ID2B, USP32, ING1, TAF4, ATG5, HABP4, HMGB3P1, RND3, ARFGEF2, LOC100294145, COQ7, IGHG1, KCNA3, ERI2, DZIP3, POT1, CSRP1, SRCAP, OSGEPL1, HOXC5, PLCB2, BIN3-IT1, PXDN, CACYBP,
CREBZF, CENPO, ITGB3BP, AP4S1, DNAJA3, DCLRE1C, ZSWIM1, ZNF280B, GOSR1, USP46, STARD3, C12orf43, LSM5, PKNOX1, PIGO, CTC1, SP2, UCHL5, ONECUT2, CDC25A, NPFFR1, CPNE6, NT5M, XRCC4, CCN2,
DDX18, ATF2, ARFRP1, EML2, DECR1, POU3F1, JPT2, SENP3, CNGB3, KAT8, PHOX2A, MADCAM1, AHI1, GATC, GEMIN2, RHEB, SEL1L, MCM3, CRYBB2, PHTF2, CCT8, TFG, RIF1, TXNDC9, NEUROD4,
CST8, CDK1, EMD, KPLCE, NIF3L1, MRPS14, ATP8A2, ZNF639, DDO, CCN1, AURKA, FBXL8, TIMELESS, ZNF24, ANKRD40, FANCA, MTERF1, BCKDHB, C1orf21, PRPF4, TIMM17A, LIN7C, IDS, APOOL, ECT2,
TBL2, INTS7, ZNF197, MIS18A, ATG10, NDC1, TOMM70, CEP152, RPL37, ARL3, GSN-AS1, URB2, NLRP1, SLC33A1, PSMD11, GMEB2, CDK5R2, DIABLO, GPR50, MPHOSPH9, GPR45, PARPBP, TLE1, BMP3, OBP2A,
KCNAB3, INPP4A, KRT37, NUP155, TMEM209, BANF1, ZFR2, MANEA, ATP6V0A2, PQBP1, CACNA1I, NUDT21, P2RY1, TSN, THTPA, VPS37A, RUNX2, GIN1, ZFYVE9, TMEM97, LTN1, NF1, PRIM1, TAF9B, KIF2C,
TMEM223, PPP2R5A, ATG3, STAG2, FIRRM, NRF1, EIF2B1, VPS53, DUX1, IL23A, LARP4, VENTX, UGGT1, PDE11A, LIPT1, DIO3, DKFZP434A062, SLC16A8, VARS1, GFRA3, ZCWPW1, MTNR1B, MCTS1, FARS2, SEC22A
